# BRD-K82823804_-666_A375_6.0_h_10.0_um

Organism: Homo sapiens
Source: Harmonizome dataset LINCS L1000 CMAP Signatures of Differentially Expressed Genes for Small Molecules
Set type: small molecule perturbation
Association: gene-small molecule associations by differential expression of gene following small molecule perturbation
Measurement: gene expression by L1000 assay

Increased expression (47):
1060P11.3 ACKR3 ADIRF APBB2 ATF4 C6orf62 CAPG CBS CCNA1 CCNG2 CDH1 CDKN1A CKB CLIC3 CPE DDIT3 DDIT4 DYRK3 ENO1 ESRP1 EVI2A GADD45A GADD45B H1-0 HERPUD1
IDO1 IGHD IGHM JUN KIF1A LMO3 MAOA MME NUPR1 OARD1 PCK2 PCP4 PEG3 RPS4Y1 S100A14 SCP2 SNX11 TNNT1 TSC22D3 VEGFA ZNF586 ZSCAN18

Decreased expression (42):
- AKR1C3 (aldo-keto reductase family 1 member C3)
- ALDH1A1 (aldehyde dehydrogenase 1 family member A1)
- ALDH1A3 (aldehyde dehydrogenase 1 family member A3)
- AMACR (alpha-methylacyl-CoA racemase)
- APOD (apolipoprotein D)
- CALM1 (calmodulin 1)
- CCNF (cyclin F)
- CDC25A (cell division cycle 25A)
- CDH2 (cadherin 2)
- CEACAM5 (CEA cell adhesion molecule 5)
- CEMIP2 (cell migration inducing hyaluronidase 2)
- COL4A2 (collagen type IV alpha 2 chain)
- CXCL1 (C-X-C motif chemokine ligand 1)
- CXCL5 (C-X-C motif chemokine ligand 5)
- CXCL6 (C-X-C motif chemokine ligand 6)
- CXCL8 (C-X-C motif chemokine ligand 8)
- CYP1B1 (cytochrome P450 family 1 subfamily B member 1)
- DAB2 (DAB adaptor protein 2)
- DNAJB1 (DnaJ heat shock protein family (Hsp40) member B1)
- FABP5 (fatty acid binding protein 5)
- FSTL1 (follistatin like 1)
- FUT8 (fucosyltransferase 8)
- FZD7 (frizzled class receptor 7)
- HSPA1A (heat shock protein family A (Hsp70) member 1A)
- IFITM1 (interferon induced transmembrane protein 1)
- IFITM2 (interferon induced transmembrane protein 2)
- IL13RA2 (interleukin 13 receptor subunit alpha 2)
- LAMB1 (laminin subunit beta 1)
- MMP7 (matrix metallopeptidase 7)
- NFIB (nuclear factor I B)
- PI3 (peptidase inhibitor 3)
- QPCT (glutaminyl-peptide cyclotransferase)
- RPIA (ribose 5-phosphate isomerase A)
- SERPINE2 (serpin family E member 2)
- SLC12A2 (solute carrier family 12 member 2)
- SPOCK1 (SPARC (osteonectin), cwcv and kazal like domains proteoglycan 1)
- SPTBN1 (spectrin beta, non-erythrocytic 1)
- STOM (stomatin)
- TBC1D4 (TBC1 domain family member 4)
- TCN1 (transcobalamin 1)
- TLCD3A (TLC domain containing 3A)
- WNT5A (Wnt family member 5A)
